Organism: Mus musculus
Source: Enrichr library RNAseq Automatic GEO Signatures Mouse
Set type: genes differentially expressed between conditions of a GEO RNA-seq study

Up-regulated or higher (250):
1700049E17Rik2, 2310030G06Rik, AA413626, Abca8b, Abcc5, Ablim1, AC152063.15, Adam33, Adamts10, Adamts14, Adamts19, Adamtsl5, Adcy7, Adgrf5, Aff3, Ahr, AI661453, Ak5, Ankrd16, Ankrd26, Ankrd61, Aox1, Arap3, Arhgap6, Arhgap8,
Arhgef5, Armcx1, Atat1, Atxn7l1, Bcl6b, Bicral, Bmp1, Bst1, Btbd3, Btnl7-ps, C4bp, Ca9, Cacna1d, Cacna1g, Cacnb4, Calhm5, Camk2a, Carinh, Ccdc141, Ccn1, Ccn2, Cd1d1, Cdh4, Cdk18, Cdk6,
Cdon, Cers4, Chchd2l2, Chek2, Chl1, Chrm2, Clca3a1, Clcf1, Clic5, Col27a1, Cpne2, Cpsf4l, Cpz, Csta2, Cttnbp2, D830030K20Rik, Dctd, Dffb, Dlg4, Dnm1, Dock6, Dysf, Ehhadh, Far2, Fbxl20,
Flnb, Flt1, Gabbr1, Gask1a, Gbp9, Gcfc2, Gcnt2, Ggcx, Ghr, Gimap8, Gli1, Glis3, Gm12258, Gm13717, Gm14176, Gm18284, Gm21092, Gm21811, GM21958, Gm2832, GM28372, GM42742, Gm45208, Gm5111, Gm5862,
Gm6088, Gm6089, Gm6483, Gm7340, Gm7890, Gmpr, Gpr162, Gprc5a, Gramd1c, Grip2, Grk3, H2-Q7, Hmga2, Hoxc4, Hoxc5, I830077J02Rik, Il18r1, Il31ra, Inf2, Irak2, Itga4, Jph4, Kcnn3, Khdc4, Klf7,
Klhl3, Kremen2, Krt24, Ksr2, Leng8, Ltbp2, Ly6g5b, Lyve1, Mall, Mamdc4, Map2k7, Marveld2, Mettl28, Myo18b, Neil3, Nexn, Nlgn2, Nos3, Ntrk3, Numb, Ogt, Pamr1, Pcdhgc5, Pde3a, Pde4c,
Pdgfd, Peli2, Pfkp, Phldb2, Piezo2, Pik3c2b, Pkhd1l1, Pld2, Plekhg2, Plppr3, Plxna3, Podn, Ppid, Ppp1r12b, Ppp4r1l-ps, Prkab2, Prkcg, Prox1, Prr5l, Prrt2, Prrt4, Ptpn14, Pygl, Rasa4, Rbm33,
Rbm4b, Pan2, Rgsl1, Ripor2, Ripor3, Rnasel, Robo4, Rpl27rt, Rtl3, Rxfp2, Scn3a, Sema3a, Sez6l, Sgtb, Shfl, Slc25a22, Slc25a27, Slc25a37, Slc38a4, Slc49a3, Slc4a4, Slc4a8, Slc6a7, Slc7a9, Smarcc2,
Snapc4, Snhg11, Sntb1, Spaca6, Srgap1, Srpk3, Srrm2, Srsf12, St18, St6galnac5, Stra6l, Stx1b, Stx5a, Supt20, Syt15, Sytl2, Telo2, Tial1, Tle2, Tmem25, Tmem44, Tmem80, Tmprss11a, Tpcn2, Tpm1,
Trim3, Trim9, Ttc14, Ubr2, Uevld, Usp13, Usp48, Vamp1, Vegfa, Vipr2, Vsig10l, Vwf, Wdr72, Wdsub1, Wscd2, Zan, Zcchc4, Zfp101, Zfp185, Zfp366, Zfp57, Zfp773, Zfp811, Zfp941, Zfp951

Down-regulated or lower (250):
1810009A15Rik, 2510039O18Rik, Aamp, Abcf1, Acbd6, Ackr3, Actr1a, Adora1, Agtrap, Alad, Ap2s1, Apmap, Apoo-ps, Asb12, Atf6b, Atox1, Atp1b1, Atp5me, Atp5pd, Atxn10, AW209491, Bag5, BC022687, Bloc1s3, Bloc1s4,
Borcs6, Brms1, Cadm1, Calr, Capn10, Cbx4, Ccdc122, Ccdc71l, Cdc42se1, Cfap161, Chid1, Chpf, Cidea, Cipc, Cldn11, Coa6, Cox16, Cox5a, Cox6a1, Cplx1, Crls1, Csnk1g2, Cst3, Cstdc1, Cyb5r3,
Cyp26c1, Cytip, Ddah2, Ddrgk1, Ddx28, Defb19, Dnajc14, Dohh, Dolk, Dtx1, Dynll2, Eeig1, Egln1, Eid2, Eloa, Emc10, Ergic3, Erp29, Exoc5, Exosc5, Fam174a, Fbxl19, Fbxo46, Fkbp4, Fstl3,
Fzd9, Gamt, Gata1, Gcm2, Gfod2, Gm10073, Gm10775, Gm13590, Gm20604, Gm2a, Gnl1, Gosr2, Gpn2, Gprc5b, H2ac19, Hapstr1, Hpdl, Ifi30, Il3ra, Ilrun, Impa1, Itfg1, Itm2c, Jam3, Kctd13,
Kdelr2, Klhl36, Lamtor2, Dld, Leng9, Letm1, Llph, Lman2, Lrrc14, Mad1l1, Magec2, Manf, Marchf6, Marcksl1, Mcfd2, Mcrip1, Med28, Med9, Mfsd2a, Mgat5, Micu1, Mid1ip1, Mien1, Mlf2, Mocs3,
Mgat2, Mon1b, Mrfap1, Mrpl43, Mrpl49, Mrpl51, Mrpl57, Mrps6, Mthfd1l, Mul1, Nabp1, Nags, Ndufa3, Ndufb4, Ndufs5, Ndufs7, Nedd8, Nphs1, Nr0b1, Nudc, Nudt9, Nus1, Oaz1, Or5m9, Pebp1,
Pet100, Pgam2, Pgp, Phip, Pigt, Polr2l, Ppp1r11, Ppp1r16a, Ppp1r35, Prkaca, Psmd10, Ptges2, Pttg1ip, Qsox2, Rab40c, Racgap1, Ralb, Rassf2, Rbm12, Rbm15, Rbp1, Rdh10, Rex1bd, Rhou, Rnaset2b,
Rnf10, Rnf185, Rnf187, Rnf217, Rpl13a-ps1, Rpl28, Rprml, Rundc1, Rybp, Ryk, Scand1, Sdf4, Sdhaf1, Sec61a1, Sem1, Septin6, Sesn2, Sf3b5, Sh3bgrl3, Sin3b, Siva1, Slc16a1, Slc20a2, Slc25a1, Slc25a39,
Slc52a3, Slc5a3, Slx9, Snrpb, Snu13, Sod2, Sod3, Sphk2, Spint2, Spr, Ssr2, Stim2, Stx12, Sys1, Tbca, Tdrp, Tent5d, Tex264, Timm13, Timm17a, Timm17b, Tmem114, Tmem9b, Tmsb15b2, Trappc1,
Trim27, Trmt61a, Trp53rka, Tst, Tuba1a, Tubb3, Twf1, Ubb, Ube2g2, Ube2s, Ube2z, Ubxn1, Usp50, Vmn2r9, Vps18, Wfdc10, Wnk3, Wsb2-ps, Zcchc18, Zdbf2, Zdhhc12, Zfp593, Zfp768, Znhit2, Zup1

Gene set: Fxralpha Testicular Environmental Exposure GSE119012 1
Study: GSE119012
